Gene list: LJP006 A549 24H-torin-1-0.12
Species: Homo sapiens
Database: Enrichr library LINCS L1000 Chem Pert
Set type: genes differentially expressed after treatment with a drug or compound
Resource: https://clue.io/

Up-regulated or higher (118):
ABCC3, AGRN, AHNAK2, AMIGO2, ANKRD36B, ANXA3, ANXA4, APBB2, ATP8A1, ATP9A, CADM1, CAMK2N1, CAMLG, CAV1, CAV2, CCN1, CCNG2, CD44, CD55, CDK5RAP3, CHGB, CLU, COL4A1, CYTH1, DCLK1,
DEPP1, DKK3, DOCK9, DPYD, DUSP4, DUSP6, EFEMP1, EFNA1, EGFR, EMP1, EPAS1, ETHE1, F3, FBN1, FZD6, GALC, GATAD1, GOLGA8B, GOLGA8H, GPM6A, GRN, HBP1, HEG1, HOPX, ID4,
IDS, IFITM1, IGBP1, IGF1R, IMPDH2, INHBB, IRS1, ITGA3, ITPR3, JADE2, KCNN4, KIF5C, KRT7, LAMB3, LAMC2, LEPR, LETMD1, LGALS3, LGALS8, LIMCH1, LOXL2, LTA4H, LXN, LY75, MAOA,
MARCHF6, MARCKS, MET, MTMR11, NBEA, NDRG1, NEAT1, NOP53, OSBPL1A, PAWR, PDCD4, PDGFD, PLPP2, PNMA2, PPA1, PPL, QARS, RASSF2, RBKS, RELB, RFTN1, RPL31, SAMD4A, SERPINE1, SNAP25,
SOBP, SOX4, SOX9, SPINK2, SPOCK1, ST18, SYT17, TFPI2, TGFB2, TIMP1, TM4SF1, TNFAIP2, TPM1, TRAPPC6A, VAT1, WSB1, ZFPM2, ZNF277

Down-regulated or lower (116):
DTL, DBF4, TPX2, BCHE, MARS1, YKT6, CEP55, CDC25A, ASF1B, RCAN1, EBP, PRKCB, MCM4, KPNA2, PBK, PSAT1, TUBG1, DSCC1, IGL, CDKN3, KRT5, NAT1, HMMR, FGFR4, EXO1,
BUB1, AEBP1, STIL, COX17, CDC7, RFC4, LTF, MYCBP, JMJD6, CXCL1, PSPH, DLGAP5, CDCA3, GINS2, CCNF, AQP3, CDC6, TSPAN13, STEAP1, SNRNP25, H2AZ1, RRM2, IGKC, MIS18A, LMNB1,
TK1, CDK2, KIF11, SERINC5, CCNE1, NCAPH, RAD51, NDC80, EIF4EBP1, SPAG5, CA2, HJURP, TMPO, AURKA, NUDT1, ATAD2, HAT1, IDI1, TIMELESS, PRPF4, OIP5, CDK1, KIF18B, AURKB, ACAT2,
PTGDS, CENPN, KIF20A, CDC20, MYBL2, GINS1, MAD2L1, ADI1, GGH, ITGA4, RFC5, POLE3, SLC1A4, MCM10, MELK, PMAIP1, RAB5IF, NCAPG, FEN1, NCAPG2, KIF14, KIF4A, UBE2S, TACC3, IARS1,
GAL, CCNA2, UBE2C, GINS3, CENPA, E2F8, VRK1, SUV39H1, CENPE, RPA3, BIRC5, FOXM1, PHGDH, CHEK2, CKS2, ESR1
